Organism: Homo sapiens
Source: KEA3, L1000FWD kinase drug targets library
Content: genes that change under drugs that target the kinase (L1000)

Genes (439):
A2M, ABCC3, ABLIM1, ACP6, ACSS3, ADAM9, ADAMDEC1, ADGRF5, ADH1B, AGR2, AHR, AIF1, AIM2, AKR1B10, AKR1C1, AKR1C2, AKR1C3, ALCAM, ALDH1A1, ALDH2, ALDH3A1, AMIGO2, ANGPTL2, APLP2, APOD,
AREG, ARHGAP32, ARHGDIB, ARHGEF40, ASCL1, ASPH, ASPN, ATP1A1, ATRX, BAG3, BAMBI, BASP1, BEX1, BGN, BHMT, BLNK, BRINP3, BTG1, BTG3, C1QBP, C1S, C2CD2, CALD1, CAP2, CASP2,
CAV1, CCL18, CCL20, CCNB1IP1, CCND1, CD14, CD177, CD24, CD34, CD9, CD99, CDC42, CELF2, CEP57, CES1, CETN2, CFB, CFD, CGA, CHI3L1, CHMP4A, CILP, CKLF, CLDN3, CLEC2B,
CLEC5A, CLGN, CLIC4, COL13A1, COL8A2, COMP, CP, CPD, CPE, CPSF1, CRYBG1, CRYM, CSF1R, CSTA, CTNNB1, CTSD, CXCL1, CYB5A, CYB5R1, CYBB, CYLD, CYP1A1, CYP1B1, DAAM1, DDIT4,
DDX3Y, DEGS1, DEPTOR, DHDDS, DHRS3, DNAJA1, DNAJC12, DPT, DRC9, DTL, DUOX2, DUSP10, ECM2, EFEMP1, EFHD1, EFS, EID1, EIF2S3, EIF5A, ELAPOR1, ELL2, ELMO1, EMP1, ENAH, ENC1,
ENTPD4, EPB41L3, EPHX1, EPS8, EREG, ESR1, EVL, F13A1, FABP5, FAR2, FGF13, FHL2, FKBP11, FLNC, FMOD, FN1, FOSB, FOSL1, FSD1, FXYD1, FXYD3, FZD5, FZD7, G0S2, G6PD,
GAS7, GATA6, GCLC, GCLM, GEM, GINS1, GLIPR1, GLUL, GNPTAB, GPATCH8, GPER1, GPR171, GPRC5A, GPX2, GPX3, GRB14, GRHPR, GSR, GSTA1, GSTO1, GYG1, GZMB, H1-0, H2AZ2, H2BC8,
HES1, HK2, HMG20B, HMOX1, HNRNPH1, HOPX, HOXB2, HSPA1A, HSPA2, HSPA8, HSPH1, ID2, IDH1, IDO1, IFI27, IFIT1, IFIT3, IFNGR1, IGF2BP3, IGFBP5, IGFBP7, IGHD, IGKC, IGL, IKZF1,
IL13RA2, IL1RN, IL7R, ISG15, ISG20, ISOC1, ITGA7, ITGAM, ITGB2, ITM2A, KAT2B, KDM4B, KDM5D, KIF5C, KLF10, KLF4, KLHDC10, KLHL21, KLK11, KLRC3, KRT18, KRT7, KYNU, LAMB1, LAMP3,
LAPTM4B, LGALS3, LIF, LPAR1, LSP1, MAB21L1, MAFB, MAGEA12, MAGEA3, MAGEA6, MAMLD1, MAP2K3, MARCHF8, MARCKS, MCOLN1, MCTP1, MDK, ME1, MET, MGP, MICAL2, MICALL1, MICB, MMD, MME,
MMP7, MPZL2, MSLN, MYB, MYBL1, MYO1B, NAMPT, NAT1, NAV3, NCALD, NEFH, NELL2, NFATC3, NOTCH3, NPC2, NQO1, NQO2, NR4A2, NRIP1, NRN1, NUCB2, NUSAP1, NUTF2, OLIG2, OPCML,
PAEP, PARP12, PCCB, PCP4, PCSK1N, PDE9A, PDGFD, PDLIM4, PECAM1, PELI2, PGC, PGD, PHGDH, PHLDA2, PIR, PLAU, PLPPR1, PLS3, PMEPA1, PODXL, POPDC3, PPL, PPP1CB, PPP2R3C, PRDX2,
PRG2, PRKACB, PRKCD, PSD3, PTMA, PTPN13, RAB29, RAB31, RAP1GAP, RARRES2, RBCK1, RCAN1, REC8, RELB, RFX5, RGS2, RGS4, RIMBP2, RIPOR2, RNASE4, RNF24, RPS4Y1, RSAD2, RTN4, RYK,
S100A8, S100B, SALL2, SATB1, SC5D, SCUBE2, SDC1, SEL1L3, SEMA3C, SERPINB2, SERPINB9, SET, SIK1, SIRPA, SIX2, SLC12A8, SLC16A3, SLC1A1, SLC1A4, SLC20A1, SLC26A3, SLC27A2, SLC2A6, SLC44A4, SLC75A1,
SLC7A11, SLC7A5, SLCO1B3, SLK, SMARCA2, SNX10, SOBP, SOSTDC1, SOX4, SPARC, SPDEF, SPINK1, SPINK2, SPP1, SPRY1, SPRY2, SQSTM1, SRGN, SRPX2, SRSF6, SSPN, SSR3, SST, ST6GALNAC2, STC1,
STK10, STMN2, STOML2, STXBP2, TACC2, TACSTD2, TBC1D9, TENT5A, TGFA, TGFBI, THAP11, THBS2, TIMP3, TIPARP, TKT, TLR4, TMEM123, TMEM131, TMEM176B, TMEM43, TMSB15A, TMT1A, TNFAIP6, TNFSF10, TNNT1,
TNS1, TOX3, TPBG, TPD52, TRAPPC3, TRIM16, TRIM22, TSKU, TSPAN15, TSPAN7, TSPAN8, TUBB6, TUSC3, TXNDC9, TXNRD1, U2SURP, UBR2, UCP2, UGCG, VAMP8, VAT1, VCAM1, VCAN, VIM, VLDLR,
VPS28, WDR7, WIF1, WNT5A, WT1, XK, ZEB1, ZFP36L1, ZMAT3, ZMYND8, ZNF331, ZNF451, ZNF586, ZWINT

Set: RIPK1 CPC006 MCF7 24H:BRD-A36318220-001-04-7:160
